Gene set: norepinephrine_rat_pineal organ_GDS3702_ligand:132
Species: Rattus norvegicus
Database: Enrichr library Ligand Perturbations from GEO
Study: GDS3702
Set type: genes differentially expressed after treatment with a ligand
Resource: http://www.ncbi.nlm.nih.gov/geo/

Up-regulated or higher (304):
Cited1, Pias2, Ppp2ca, Dusp1, Eola1, Rhob, Xpo1, Mcam, Rbm14, S100a4, Lxn, H3f3b, Hmgb1-ps33, Noct, Chst2, Lamp2, Mapkapk2, Kras, Tigar, Pde10a, Mmd2, Ttll12, Rgs2, Pnrc1, Atp5mc3,
Ddx5, Vcf1, Mbnl2, Morf4l2, Rorb, Ckb, Ss18l2, Lgalsl, Cyb5r4, Slc19a2, Mrfap1, Atp6v0d1, Cplx3, Slc6a6, Adra1b, Xbp1, Rcan1, Vapa, Crx, Gdf15, Xpot, Parm1, Kctd3, Glrx3, Litaf,
Tmem229b, Ube2o, Fhip2a, Prr13, Coq10b, Strn3, Rpl18, Atp5f1b, Ugdh, Tuba4a, Camk1g, Wscd1, Cct4, Atp6v0c, Mt1a, Ppm1b, Atp6v0e1, Anp32a, Plekhb1, Ube2d3, Maea, Ago2, Rab12, Bcar1, Mtch1,
Ncoa4, Slc20a1, Irs2, Arhgap24, Nr4a1, Gramd1b, Odc1, Mrpl45, Rell2, Abcf1, Stk38l, Cnbp, Gspt1, Hsp90aa1, Psmb4, Selenot, Slc66a2, Commd1, Hsp90b1, Ap2m1, Tpi1, Pmm1, Gda, Hsph1, Fkbp5,
Hsd17b11, Krt19, Tob1, Sik1, Otx2, Atp5mk, Ctnnb1, Cd82, Prepl, Aars1, B3gnt2, Pspc1, Idi1, Mitf, Slc15a1, Hspa5, Ccnd2, Abhd4, Tc2n, Sall1, Atp6v1b2, Eno2, Rnasek, HIST1H2BH, Dclk3,
Rheb, Dynll1, Mmadhc, Zrsr2-ps1, Cox5b, Ptp4a1, Etnk1, Slc25a25, Dync1li1, Pdzrn3, Hnrnpc, Rpl27, G3bp2, Pgam1, Ednrb, Galnt11, Mdh1, Lgals1, Gnas, Ywhaq, Rras2, Irak2, Tuba1c, Eno1, Nptx1,
Cebpb, Tkt, Asl, Lmbrd1, Rbp3, Man2a1, Gpx4, Tceal9, Ostm1, Naca, Eif1b, Slc2a1, Lix1, Kpna3, Chchd2, Tomm20, Atp5f1d, Cmip, Rps25, Sec61g, Bop1, Saraf, Srsf2, Rpl13a, Atp5mf,
Sap18, Armcx2, Ugp2, Tpm4, Cyth3, Selenok, Pde6g, Mapk6, Ptgr1, Gns, Plscr1, Pcna, Sys1, Ssbp3, Ptprn, Mat2a, Slc16a6, Atf1, Irf8, Atp2a2, Tmem41a, Gem, Ddx3x, Resp18, Efcab14,
Zhx1, Slc23a2, Fxyd5, Rybp, Ranbp6, Tagln2, Tmem65, Rps15, Errfi1, Spp1, Aff4, Id1, Gch1, Cd24, P4hb, Gpx1, Uba52, Khdc4, Zbtb4, Rassf3, Insig1, Igf1r, Cd151, Pard6b, S100a6,
Rab6a, Kcnj14, Mark3, Ctnna1, Hexim1, Pals2, Trim2, Sacm1l, Atf4, Fam107b, Gapdh, Ftl1, Egr1, Slc17a6, Syt4, Nap1l5, Slc25a33, Exoc5, Ncaph, Lrrc38, Rab21, Ywhaz, Bzw2, Itpr1, Ppp2r1b,
Pde4b, Arf4, Scg2, Amd1, Cltc, Hacd3, Cracd, Reep2, Tacc1, Cmtr1, Napa, Ncald, Qsox1, Whrn, Necap1, Srpk2, Rlim, Fdx1, Klhl12, Lta4h, Polr2a, Hagh, Calr, Slc25a3, Pafah1b1,
Aanat, Tubb2a, Lrp12, Jhy, Bag1, Abca1, Wrnip1, Pkm, Trnp1, Marcksl1, Flcn, Sik2, Crem, Sdc4, Herc4, Rnf10, Tspan9, Pgm1, Asns, Gnai2, Srrm2, Uqcrq, Creb3, Wipi2, Fcer1a,
Top1, Birc2, Rpl10a, Pip4p2

Down-regulated or lower (296):
A2m, Abhd14b, Abi2, Acly, Acsl1, Actb, Actg1, Adcy2, Adh5, Adipor1, Agtpbp1, Aipl1, Alb, Aldh1a3, Amotl2, Angptl4, Anxa1, Arl13b, Arl6, Arl6ip5, Atp1b2, Atp5f1c, Atp6v0e2, Atp6v1f, B4galt6,
Bcat1, Bcl6, Bhlhe41, Bnip3, Bnip3l, Brcc3, Btg1, C1galt1c1, Ca3, Calb1, Calm1, Calm2, Camk2b, Ccdc90b, Cct2, Cd81, Cdc42, Cenpv, Cep20, Chchd10, Chrna3, Chrnb4, Clcn4, Clk1, Cnpy2,
Col8a1, Commd3, Copb2, Cops6, Cox6c, Cox7a2l, Crcp, Cst3, Cul4a, Cul4b, Ddah1, Ddc, Ddx39b, Decr1, Degs1, Dnajc12, Dpysl2, Dync1i2, Ech1, Eef1a1, Eef1b2, Egflam, Eid1, Eif3e, Eif3m,
Emc7, Epb41, Esm1, Fam171b, Fam234a, Fbxo3, Fbxo6, Flrt3, Fyco1, Gabra1, Gap43, Gja1, Glce, Gmds, Gnb2, Gnb3, Gng10, Gngt1, Golm1, Gpnmb, Gramd2b, Gtf2h5, Guca1b, Gucy1a1, Hadhb,
Hibadh, Higd2a, Hint2, Hmgn2, Hnrnpab, Hook1, Hprt1, Hs3st2, Hspb1, Idh1, Idh3g, Igfbp3, Il17ra, Il6st, Iscu, Isl2, Itm2b, Klhdc2, Laptm4a, Laptm4b, Lgals3, LOC100362049, LOC100910776, Zfas1, LOC100912086,
LOC100912222, LOC100912727, LOC257642, LOC287274, H2az2, Arln, Lpl, Lrit1, Lsm14a, Lurap1l, Lypla1, Maged1, Map2, Map3k12, Mat2b, Mef2c, Mgat4a, Mrps33, Msrb2, mt-Co1, mt-Co2, mt-Cytb, mt-Nd1, mt-Nd2, mt-Nd3,
Naa35, Nap1l1, Ndufa12, Ndufa6, Ndufb11, Ndufb4, Ndufb9, Ndufc1, Ndufc2, Ndufs2, Nebl, Nedd4, Neurod1, Ngly1, Nhlrc3, Nptn, Ca2, Nsa2, Nucleolin, Nudt7, Ogt, Ola1, Oxr1, Pabpc1, Paip2,
Pcbd1, Pcbp2, Pcmtd2, Pcnx1, Pdc, Pde6b, Pdpn, Pfdn5, Pgk1, Pgrmc1, Phyh, Pkig, Plcl1, Plekhb2, Pole4, Ppp1cc, Ppp2cb, Ppp2r2b, Prkar2b, Prss23, Prune2, Psma6, Ptn, Ptpn21, Rab28,
Rabac1, Rabgap1l, Rad21, Rarres1, Rbm5, Rcn2, Rev3l, Rgs4, Rnf14, Rnh1, Rpl10, Rpl11, Rpl12, Rpl15, Rpl17, Rpl23, Rpl26, Rpl38, Rpl5, Rpl6, Rpl9, Rplp0, Rps17, Rps18, Rps20,
Rps23, Rps27, Rps28, Rps3a, Rps4x, Rps5, Rps6, Rps7, Rps8, Rps9, Rsrp1, RT1-A3, Scp2, Scpep1, Sdf4, Selenop, Senp7, Serinc3, Serpina3n, Serping1, Sfr1, Sgk1, Shisa5, Slc12a5, Slc24a2,
Slc25a4, Slc25a5, Slc39a8, Slc5a7, Slco3a1, Spats2l, Spcs1, Sptan1, Sstr3, Sulf2, Sumo1, Sumo2, Sv2b, Taldo1, Tbc1d12, Tbc1d9, Tcp11l2, Tcta, Tf, Tma7, Tmed2, Tmem150c, Tmem35a, Tmem50a, Tmsb10,
Tmsb4x, Tpp1, Tpt1, Tspan7, Ttc8, Ttr, Txnip, Uba2, Uba3, Ublcp1, Ubqln4, Vdac3, Vldlr, Vof16, Washc2c, Wdr83os, Ypel3, Ypel5, Ywhab, Ywhag, Zfand6
